# HIV latency promoting genes in J-Lat Tat-GFP Clone A2

Organism: Homo sapiens
Source: BioGRID ORCS
Library: Human CRISPR Knockout Pooled Libraries (Enriched Sub-pools) (CRISPRn, knockout, Cas9)
Format: Pool, phenotype screen
Genes scored: 446
Analysis: HiTSelect
Study: Huang H (2019), PMID 31165872

authors screened J-Lat A2 cells harboring a latently infected 'LTR-Tat-IRES-GFP' HIV-1 minigenome using the nuclear subpool library. Hits represent genes whose loss led to activation of the Tat-GFP reporter, signifying reactivation of the latent virus

Hits (446):
EBF1 FOXP1 SMAD5 KAT7 UBA5 THAP12 TOPBP1 GAR1 NFE2L3 HADH IRF8 CRACR2A MDM4 THTPA PHLPP1 U2AF1L4 MYO10 LHX6 S100B IKZF3 PYM1 OTUD7B NPAS3 MNX1 TCF7
RPF2 RBPJL H2AZ2 CASZ1 POLK BRF1 ALOX5 WT1 ENO1 TCEA2 DCP2 CNOT6L POU2F1 TAF4B SOHLH1 TCERG1 PRDX1 NFE2 IFI35 DMBX1 DUSP22 UXT EIF2B5 REV1 IQGAP1
AMOT TENT2 PRPF31 SORBS1 SMUG1 ALYREF HNRNPH3 SNAPIN TRAF6 FBXL4 NCDN EAF2 DUSP23 TCP1 HERC2 ZIC1 GRB2 HOXC13 ASH2L NR2C2AP PCGF1 BNIP3L BRAP PHF12 PPP4R3B
MBNL1 NGRN PERP ADH7 TRPC7 RIOX2 DPP3 PHOX2A MED22 AKR1B1 THOC6 DNAAF1 NSMCE4A TULP3 ZBTB14 CARM1 NHERF1 CSTB NR5A1 COPS4 LAT OXR1 POGK SNRPD3 MCRS1
SYNE3 TENM4 HNRNPL NUGGC RNF111 HMGCS1 PKP2 MRO PNLDC1 MED13 HNRNPA0 EIF4ENIF1 USP4 TESMIN POU3F1 BCL6B ERCC8 GRHL2 FUBP3 NR1H2 OGT CDC40 MED13L DUXA H1-5
ANKRD1 UCHL1 ACHE PELP1 PHC2 NUP50 TBL1XR1 MAFB HDGFL2 NCOA1 BNC2 SCRT1 KDM1B BAZ1B CREB3L4 GNL2 SRSF11 PPP2R5D LIG3 NSMCE3 EXOSC8 GTF2H3 MRTFB LUC7L3 CAVIN1
LTV1 NOC2L THRB SIM1 SPRED1 SPR SERPINB10 OAS1 HMBOX1 POP4 BARX1 UTY FBXO25 RABGAP1L MSMB KEAP1 MAGEC2 URI1 PTGS1 ZBP1 S100A12 RETN DMRTB1 RAVER2 ARFGEF1
KANK1 GATA2 ENOPH1 YAF2 PARPBP POLR2A LMO2 AKAP13 RIPPLY3 ATF6B TPRKB STUB1 PAX7 DVL2 SPAG7 SNRNP27 FYTTD1 PYGO1 NUP210 RPRD1A SMARCD2 DNAJB6 MTG1 TBR1 OAZ2
WTIP EPN3 HINT3 HSPB3 LBX1 LIN28B TRIM8 SMCR8 FBXO3 OMP MED31 SP140 EXOSC2 MBD3L1 EDNRB MRM2 SMARCA4 MYNN IL15RA COG5 TOLLIP PDE2A ARX INO80B RHOXF1
USP25 GNB5 FOXA1 CWC15 POLI GATA4 YWHAB QSOX2 SAFB2 TJP2 DACT1 KLK6 PLSCR1 DHX8 UBN1 FUS HDX FGF22 CTR9 SNRPD2 PTTG2 TAGLN3 TRAF4 POP5 BCHE
FANK1 CRYAB DPH3 RP9 RFX3 RALGAPA2 NOP56 CEP350 OSR2 RBM23 THRSP APOBEC1 ESX1 BAIAP2L1 SAGE1 HNRNPH1 PADI3 MRPS14 TH H2AC21 AEN HECTD1 TGFB1I1 TEX19 PNMA3
KDM4A SUPT7L GEMIN2 ELAVL1 NR4A1 LDOC1 GCHFR MED6 BRAT1 SWI5 KLF10 EPHX2 PNKP ACTN1 KDM5A PKNOX2 MLX MEF2A RALY PTGER3 PHF11 SYMPK SH2B1 ENC1 SUPT20H
TRIP4 ARID2 DPF3 MXD4 YY1AP1 UBXN6 FIZ1 SETD7 RASL11A AGPAT5 NMRAL1 GPX2 CST11 SRSF10 SLC16A3 IRF9 ERG RGS12 GHDC LIMS2 MLLT6 DGKH TNP2 HOXB8 DDX46
TTLL10 OLA1 PPP6R3 LYL1 HIP1 PRICKLE4 HRH1 TRIM11 RAE1 NFX1 SCGB1A1 POLR1H UTRN CABIN1 KCTD13 ELP2 NAA38 PARM1 ELL3 RRAGD PRPF38A NCBP1 TIMM50 CREBZF SPMAP2
KAT6A RPS19BP1 PPP4C CIRSR CRTC3 PRICKLE1 ARHGAP4 HOXB13 IMP3 RGS9 LDB1 TAF6 MIDEAS HOXC4 ATF6 HES1 DACH1 POLR2E KIF4B FHL5 DMRTA1 DAB2 TOR1AIP2 NGFR PIAS1
NXF5 MYOD1 TARDBP TOR1AIP1 G2E3 SMARCC2 SMC6 POLR3B MBD3 NEIL3 ARHGAP22 CMPK1 NOP53 HDAC4 RNF25 BAZ2B MXD3 BRIX1 RBM34 NOD2 GATA3 FLI1 REST PRMT7 SLC35F6
ASRGL1 RNF146 ALKBH7 TLX1 CAPN7 CDC42SE2 KHDRBS2 TEN1 ETV3 TNFAIP3 JUP CDYL2 HAX1 BLOC1S2 NUP188 RSPO1 ITGAV UACA HSF4 TSC22D4 MTF1 ETV1 PHC3 NUP155 EMC8
NACA2 KLHDC2 KHDRBS3 MEOX2 CMTM8 NANOS3 XRRA1 ERI1 SPRTN UBE3C KCTD5 HP1BP3 TFAP2C STOX1 PFDN5 RBM24 SMAD1 MYCN H2AC11 CASC3 RAD51AP1

Cells: J-Lat Tat-GFP Clone A2 (HIV-1 Latency Cell Line)
Setup: Timecourse, 7 Days
Phenotype: protein/peptide accumulation
